Organism: Homo sapiens
Source: Enrichr library LINCS L1000 Chem Pert
Set type: genes differentially expressed after treatment with a drug or compound
Resource: https://clue.io/

Up-regulated or higher (25):
EZH1, VCAN, ADAM10, ENSA, CACYBP, ERLIN1, EPN2, C5, PRKAG2, CD40, STX1A, PLS1, ADH5, FRS3, JUN, COCH, ENTREP3, ATP11B, ACTN2, CYP2A7, APEH, TPM1, CYP2J2, CASP10, GRIK1

Down-regulated or lower (13):
ARPP19 ATP1B1 ATP5F1D CDK7 CHD8 HMOX1 HUNK ITGB2 NTRK2 PNMA2 TADA3 TSPAN4 XPNPEP1

Gene list: CPC019 HT29 6H-BRD-K04695623-10.0
